Organism: Homo sapiens
Source: Harmonizome dataset NIBR DRUG-seq U2OS MoA Box Gene Expression Profiles
Set type: drug perturbation
Association: gene-drug perturbation associations by differential expression of gene following drug perturbation
Measurement: gene expression by RNA-seq

Increased expression (9):
C19orf33, ARHGEF39, RPS14, TRPV3, KIAA1210, GAPDH, HSP90AB1, RPLP2, IL24

Decreased expression (12):
- ZNF592 (zinc finger protein 592)
- SLC35B1 (solute carrier family 35 member B1)
- RAD23B (RAD23 nucleotide excision repair protein B)
- MCM3 (minichromosome maintenance complex component 3)
- CLIC4 (CLIC family member 4)
- STEAP3 (STEAP3 metalloreductase)
- LIN7C (lin-7 cell polarity scaffold C)
- AURKC (aurora kinase C)
- CDC6 (cell division cycle 6)
- DHRS2 (dehydrogenase/reductase 2)
- QDPR (quinoid dihydropteridine reductase)
- ARFGAP3 (ARF GTPase activating protein 3)

Gene set: BC-80-FK74_0.01uM
Dose=0.01uM, Cyclopropylmethyl-[7-(5,7-dimethyl-benzo[1,2,5]thiadiazol-4-yl)-2,5,6-trimethyl-7H-pyrrolo[2,3-d]pyrimidin-4-yl]-propyl-amine, CRF1 Antagonists targeting CRHR1 (Novartis, 9845805)
Link: https://pubchem.ncbi.nlm.nih.gov/compound/9845805
